Organism: Mus musculus
Source: Enrichr library Drug Perturbations from GEO
Set type: genes differentially expressed after treatment with a drug or compound
Resource: http://www.ncbi.nlm.nih.gov/geo/

Up-regulated or higher (202):
Rpl19, Npc1, Pim1, Tmod3, Smc4, Tmem234, F2r, Tmem35b, Stmp1, Nop10, Ssbp2, Creg1, Cramp1, Tnfrsf1b, Brd4, Akap8l, Rpl13, Gm10845, Cyb5a, Cars1, Rps10, Zcrb1, Chd4, Rplp1, Steep1,
Irf4, Litaf, Zmynd11, Fcf1, Sertad1, Gng5, Adgrg1, Sbno1, Mef2d, Ogt, Lsm14b, Dock9, Ndufb5, Csad, Rps27rt, 5730408K05Rik, Eng, Rgl2, Cytip, H2ac6, Ptbp3, Akap9, Rbx1, Rpl37, Arglu1,
Rbm17, Ccnl2, Tpt1, Itgb1, Gm12693, Sbds, Polr1b, Dgat1, Ubl5, H2az2, Polr2l, Mark2, Tubb6, Rpl21, Rps26, Cox7a2l, Phaf1, Kdelr1, Zfr, Rsrp1, Srebf1, Gmfg, Cox7c, Rps28, Uqcrc2,
Uqcrq, Cenpa, Rasa4, Rps23, Plgrkt, Rbm39, Paxbp1, Epb41l4aos, Rest, Phf23, Ankrd28, Ankrd33b, Tbc1d15, Ramp1, Rabac1, Sec61a1, Rpl18, Srsf6, Cyfip1, LOC100045848, Prdx6, Yy1, Taf1d, Stx5a, Rab26os,
Pabpc1, Il1r2, Otud4, Dusp11, Ugt1a10, Rps19, Sem1, Col4a1, Ubxn4, Ly6a, Cox17, Erdr1x, Mrpl30, LOC674800, Eloa, Rpl23a, P2rx4, Clk3, Tpm4, Arpc2, Selp, Uba7, Nomo1, Rpl36, Atp6v1d,
Rpl34, Psma3, Mbnl1, Napsa, Use1, Matr3, Lgals1, Ubb, Pcx, AI646383, Cpeb2, Frrs1, Cox6c, Selplg, Gapdh, Mob1a, Rps11, Ctla2b, Top1, Nisch, Sf3b1, Ttc14, U2af1, Romo1, Midn,
Rps16-ps2, Sqstm1, Errfi1, Gm44502, Psenen, Ypel3, Gch1, Rps15a, Gm15772, Ddit4, Rnf181, Snx4, Zdhhc9, Itgav, Rps24, Timm17b, Hif1a, Nfe2l2, Gm4354, Smarcd2, Ybx1, Cpsf7, Jarid2, AA407107, Pla2g12a,
Flii, Dolpp1, Map4k4, Zfp1, Dynlt1a, Gstm1, Ube2r2, AI503316, 4833441D16Rik, Procr, Clca1, Fubp1, S100a6, Atp5mk, Rpl41, Rrbp1, Polr2j, Ppib, Angel2, Bud31, Ago2, Rbbp6, Ccdc186, 2810043O03Rik, Plac8,
Eif3j1, Vmp1

Down-regulated or lower (398):
6430706D22Rik, Abcg1, Actg1, Actr3, Adh5, Ahcyl1, Ahnak, Aldh2, Aldoa, Amfr, Ammecr1l, Anxa4, Anxa5, Apbb1ip, App, Arf1, Arf4, Arfgap2, Arl6ip1, Armcx2, Atp2a3, Atp5f1a, Atp5f1c, Atp5mj, Atp5pf,
Atp6v1g1, AU020206, B2m, Bach1, Basp1, Bcap31, Becn1, Bmi1, Bpgm, Brk1, Ca2, Calm2, Capn7, Capza1, Capza2, Cbfb, Ccnd2, Ccni, Cct4, Cct5, Cd164, Cd24a, Cd47, Cd93, Cdc42,
Cdc42se1, Cdkn1c, Chmp4b, Chrnb1, Cited2, Cks2, Clic1, Clk1, Cltc, Cmpk1, Cnbp, Cnot1, Cpt1a, Crem, Crip1, Cript, Csde1, Csnk1a1, Ctbp1, Ctdsp2, Ctla2a, Ctnnb1, Ctsl, Ctss, D030029J20Rik,
Dazap2, Ddx39b, Ddx5, Ddx6, Degs1, Dek, Dennd5a, Dhx9, Dnaaf10, Dnaja1, Dnajc8, Dr1, Dstn, Dusp1, Dynll1, Dynll2, Eef1a1, Eef2, Eif1, Eif1b, Eif2s3x, Eif3g, Eif4a2, Elovl5, Esd,
Ewsr1, Fam107b, Fam120a, Fam171a1, Fam98a, Fbl, Fkbp1a, Fnbp4, Fnta, Fos, Fosb, Frat2, Fth1, G3bp1, Gabarapl1, Gar1, Gdi1, Gga2, Glrx3, Gm11353, Gm11847, GM19558, Gm7367, Gnai3, Gnas,
Gorasp2, Gsk3a, Gtf2b, Gtf2i, H2-D1, H2-K1, H2-K2, H2-Q7, H2-T18, H2-T22, H2az1, H3f3b, Hdlbp, Hmgb3, Hmgn1, Hmgn5, Hnrnpa2b1, Hnrnph1, Hnrnph3, Hnrnpk, Hnrnpm, Hnrnpr, Hprt1, Hsd3b7, Hsp90aa1,
Hsp90ab1, Hspa5, Hspa9, Hspd1, Ifi203, Ifitm3, Igkv6-23, Il10rb, Il17ra, Ilf3, Ilrun, Impdh2, Inppl1, Irgm2, Isca1, Isoc1, Itm2b, Itsn1, Jtb, Jun, Jund, Kctd12, Klf4, Klf6, Klf9,
Kmt2e, Kpnb1, Lamp1, Laptm4a, Larp1, Lats2, Ldha, Lin7c, Lmo2, Lrba, Lrrc58, Lsm7, Ly6c1, Ly6e, Maea, Mapk14, Mapk6, Mat2a, Mat2b, Max, Mcl1, Mesd, Morf4l1, Mpl, Msn,
Psap, Myb, Myef2, Nbr1, Nckap1, Ncor1, Ndfip1, Ndufa9, Ndufs2, Ndufs3, Ndufv1, Nek7, Nfkb1, Nhp2, Nono, Npm1, Nras, Nucb1, Nucks1, Nucleolin, Numa1, Nup62, Oaz1-ps, Odc1, Oga,
Paip2, Park7, Pcbd2, Pcbp1, Pcna, Pcnp, Pcyox1, Pdha1, Pdk1, Pdrg1, Pds5a, Pdxk, Pfdn2, Pfdn6, Pgam1, Pgk1, Pisd, Pkp4, Plekhb2, Plk2, Plp2, Plscr1, Pnp, Polr2g, Polr2m,
Ppa1, Ppia, Ppp1cc, Ppp1r15b, Ppp2cb, Ppp2r5c, Prdx1, Prdx4, Prkar1a, Prpf6, Psat1, Psma5, Psma6, Psmb4, Ptma, Ptp4a1, Ptp4a2, Ptprs, Pttg1ip, Pum2, Qdpr, Qki, R3hdm1, Rab24, Rab5a,
Rab5if, Rabggtb, Rac1, Rack1, Rad21, Ran, Rasd1, Rasl11b, Rbbp7, Rbm14, Rbm3, Rbm8a, Rdx, Retreg1, Rgs2, Rnf141, Zfp36, Rpia, Rpl10, Rpl10a, Rpl22l1, Rpl28, Rpl3, Rpl37a, Rpl6, Rpl7,
Rpl8, Rplp0, Rpn2, Rps17, Rps18-ps6, Rps2, Rps3, Rps3a1, Rps4x, Rps6, Rtn4, Saraf, Scd2, Sec61a2, Selenof, Selenot, Serinc3, Serp1, Serpina3g, Sfxn1, Sgk1, Shisa5, Ski, Slc12a2, Slc20a1,
Slc25a4, Slc39a7, Slc3a2, Slc50a1, Smad1, Smarca2, Smarcc1, Snhg1, Snu13, Snx3, Socs2, Sod1, Spata13, Sptssa, Add1, Srp9, Srrm1, Srsf2, Srsf5, Ss18, Ssr3, Stab1, Stmn1, Sumo1, Sumo3,
Sun2, Syngr2, Sypl1, Tab2, Tagln2, Tbl1xr1, Tgtp1, Tial1, Tiparp, Tmem123, Tmem176b, Tnpo2, Tpi1, Tprg1l, Tra2b, Trim28, Trnt1, Tro, Tsc22d1, Tuba1a, Tuba1b, Tuba1c, Tubb5, Txn1, Ubap2,
Ube2e1, Ubp1, Uhmk1, Upf3b, Uqcrh, Vamp5, Vbp1, Vps4b, Wsb1, Ywhah, Ywhaz, Zbtb2, Zc3h11a, Zfand5, Zfand6, Zfp281, Zfp36l1, Zfp36l2, Zfp598, Zfp871, Zwint, Zzz3

Set: 5-Fluorouracil 3385 mouse GSE1559 sample 3639
Study: GSE1559
